Atorvastatin-300 mg/kg in Corn Oil-Rat-Kidney-5d
Rattus norvegicus, Enrichr library DrugMatrix

Set type: genes differentially expressed in rat or human cells and tissues after a compound
Resource: https://ntp.niehs.nih.gov/drugmatrix/

Up-regulated or higher (308):
Abhd8, Acaa2, Acss2, Acta2, Acy1, Acyp1, Adh1c, Adra1b, Auh, Aif1, Akr1b1, Akr7a3, Alad, Amacr, Anapc5, Ankrd13c, Anp32a, Apoe, Arfgap3, Arl2bp, Arl8a, Armc5, As3mt, Asic3, Aspg,
Atg2a, Atp5pb, Atp6ap2, Atp6v0b, Atp6v1f, Baz1b, Bckdhb, Bcl7c, Bdh2, Bsg, Btbd2, Btf3, C1h11orf58, C1qbp, Ca2, Cavin2, Ccdc17, Ccng1, Cd63, Cdkn1c, Cdo1, Ces1c, Chd1l, Churc1, Clcnka,
Clpp, Cltrn, Cmc1, Col27a1, Cope, Copz2, Cox7a2l, Cr1l, Cryab, Csrp1, Cth, Ctnnal1, Cubn, Cxhxorf38, Cyp2e1, Dcn, Ddc, Decr1, Dgcr6, Dnaja2, Dnpep, Dstn, Dynll1, Eif3h, Emc3,
Enpep, Entpd4, Entrep3, Epcam, Ephx1, Ephx2, Esd, Ethe1, Etnk1, Exosc4, Fam180a, Fam20c, Fars2, Farsb, Fh, Fhl1, Fkbp5, Fmo5, G0s2, Gadd45gip1, Gamt, Gchfr, Gclm, Ggh, Ghdc,
Glb1, Glyatl2, Gnmt, Gp2, Gpx3, Grhpr, Grpel1, Gsta2, Gstp1, Hacl1, Hand1, Hddc3, Hibadh, Hnmt, Hspa8, Hspb6, Hspe1, Iah1, Ibsp, Igfbp3, Ipo7, Isyna1, Itpa, Jade1, Jup,
Katnbl1, Kdelr1, Kdelr2, Kgd4, Khdc4, Lage3, Larp4b, Ldha, Ldhb, Lhpp, LOC103690178, LOC685548, Lrp2, Ltap1, Luc7l2, Mat2b, Mcrip2, Mdh2, Me1, Med1, Mgat4b, Mgp, Mgst1, Mif, Mpc1,
Mrfap1, Mrps30, Mrps5, Msl1, Msl2, Msrb1, Mtarc2, Myh9, Ncbp1, Ndufa10l1, Ndufa3, Ndufb10, Ndufb11, Ndufb7, Ndufb8, Ndufs2, Ndufs7, Ndufv2, Nedd4, Nherf1, Nipsnap1, Nme2, Npc2, Nptxr, Nupr1,
Osbpl9, Osgin1, Ostf1, Pabir1, Pcbp4, Pck1, Perp, Pfdn2, Pfdn5, Pgk1, Pitpnm1, Pklr, Plaat3, Plin3, Plpbp, Plrg1, Pnpla2, Polr2g, Ppp1cc, Ppp1r1b, Ppp2ca, Ppp2cb, Ppp2r1b, Ppp3r1, Prdx1,
Prodh1, Psma2, Psma4, Psma6, Psmc1, Psmd3, Psmd5, Ptcd3, Pttg1ip, Qser1, Rack1, Rad23b, Rai14, Rap1gap, Rbm3, Rbm39, Rbm48, Rbmx, Rbpms, Retsat, Rexo2, RGD1561181, RGD1564906, RGD1565157, Rhog,
Rmi1, Rpl12, Rpl23, Rpl29, Rpl32, Rpl35a, Rpl6, Rps10, Rps17, Rps19, Rps20, Rps3a, Rps5, Rps6, Rps8, Rrp7a, Rufy1, Sar1b, Scarb1, Scnm1, Sdhd, Selenof, Septin4, Serbp1, Shmt2,
Sirt7, Slc25a45, Slc29a3, Slc38a3, Slc3a1, Slc4a4, Slc6a8, Slc7a12, Slco1a1, Smad5, Smtnl2, Snn, Snrpel1, Snx5, Son, Sptlc1, Srrm2, Ssbp3, Stard10, Stt3b, Sub1, Tepsin, Thap4, Timm21, Timm8a1,
Tmbim6, Tmed2, Tmed7, Tmem51, Tmlhe, Tns1, Tob2, Tprg1l, Tpt1, Tram1, Trap1, Trappc6a, Trim28, Trpm7, Tspan3, Txn1, Uba2, Ube2v2, Ugp2, UGT1A6, Upb1, Urod, Use1, Usp48, Vamp4,
Vps29, Vps51, Wnk4, Xylb, Ybx1, Ylpm1, Zfp462, Zfp746

Down-regulated or lower (292):
Aadat, Abhd14b, Abhd17c, Acadm, Acadvl, Acsl4, Acsm2, Actl6a, Adamts1, Adamtsl4, Adora3, Akr1a1, Aldh6a1, Amfr, Anp32e, Anpep, Anxa1, Apcs, Apoo, Arf4, Armcx2, Aspa, Atg12, Atp1b1, Atp5f1a,
Atp5f1c, Atp5mc1, Atp5mc3, Atp6v1c1, Atrnl1, Babam1, Babam2, Bach1, Bag3, Banf1, Bckdk, Bex3, Bloc1s2, Bmal1, Bri3, Brox, Btg2, C13h1orf115, C17h6orf62-ps1, C18h18orf32, C1qc, Cabp1, Calb1, Canx, Ccdc47,
Ccn2, Cd74, Cdh1, Cdhr5, Cela1, Chordc1, Chst10, Cisd1, Clcn1, Cndp1, Cnppd1, Coa5, Col6a3, Commd8, Cops4, Coq4, Coq5, Cpq, Cstb, Ctbp1, Ctsd, Ctsh, Cxcl12, Cxcl16, Cycs,
Dapk1, Dcxr, Defb1, Dio1, Dram2, Dusp3, Dusp7, Eci3, Eef1b2, Egf, Egln1, Ehd1, Eif4g2, Eps8l2, Ermp1, Espn, Etfb, Fads1, Fat1, Fbln5, Fbp1, Fbxo9, Fbxw5, Fhl2, Fibp,
Fth1, G6pc1, Gabarap, Gadd45a, Gatm, Gc, Gclc, Gdi2, Gk, Glmp, Glod5, Glul, Gsta3, Gstt3, Gucy1b2, H1f0, Haao, Hadh, Hao2, Hbs1l, Herpud1, HIST1H4B, Hmga2, Hnrnpk, Hnrnpm,
Hoga1, Hpcal1, Hprt1, Hspa2, Idi1, Igfbp5, Inhbe, Inmt, Irak2, Irf2bpl, Itgb1, Itm2c, Jun, Klhl8, Klk1b3, Pnp, Krt7, Lactb2, Lad1, Lgals8, LOC302085, LOC312678, LOC690109, Ltbp4, Lyplal1,
Macrod1, Map4k3, Mbd3, Mesd, Mrpl15, Mrpl41, Mrps24, Mrps35, Nat8f3, Ndrg1, Ndufa5, Ndufaf3, Ndufb5, Nfe2l2, Nid2, Ninj1, Nlgn2, Nlrp6, Notch2, Nrep, Nudt14, P4hb, Pah, Palm2akap2, Papss1,
Pdcd6ip, Pecr, Pfdn1, Pgam1, Pgap6, Phb2, Phpt1, Pkig, Plac8, Plcg1, Plekha1, Pllp, Pnrc1, Podxl, Popdc2, Ppfibp1, Ppm1b, Ppp1cb, Prelid1, Prph, Prr13, Prss8, Prxl2b, Psat1, Psph,
Ptgds, Ptpa, Pts, Rab11b, Rab11fip5, Rab17, Rab29, Rab5if, Rab6a, Ranbp1, Rarres2, Rbbp7, Rbm8a, Rbp1, Ren, Rin2, Rnf10, Rnf5, Rpl10, Rpl10a, Rpl39, Rps15, RT1-Da, Rtl8a, S100a16,
Scamp2, Scoc, Sdcbp, Sdhb, Sec11c, Sec22b, Selenop, Sephs2, Serp1, Sert1, Sesn1, Slc16a1, Slc17a5, Slc19a1, Slc22a1, Slc22a2, Slc25a30, Slc25a4, Slc2a5, Slc38a2, Slc39a8, Slc6a18, Slpi, Smagp, Snx3,
Sod1, Sparc, Srsf5, Stat3, Stmn1, Dst, Taldo1, Tceal9, Tcp1, Tff3, Tgm2, Thada, Tmed10, Tmem134, Tmem176a, Tmt1a, Tollip, Tpm4, Trappc1, Trim35, Tsc22d1, Tst, Tubb4b, Tubb5, Tyrobp,
Uap1l1, Ugdh, Umod, Uso1, Uxt, Vdac2, Vdac3, Vmp1, Wdr83os, Wls, Wsb2, Zeb1, Zfand6, Zfp36l1, Zfp36l2, Zfp638, Znrf1
